Organism: Homo sapiens
Source: CM4AI KOLF21J CRISPRi Gene Perturbation Atlas, Harmonizome

Up-regulated genes (234):
CRYBA4 C6 NDUFS8 NOTUM LY6G6D SNX31 CIMAP1C H3C13 OR13G1 CD22 ALOXE3 PLCZ1 AEN C7orf57 PLAAT2 CGB7 OCM SLC5A7 CFAP276 STAG3 AIRE MYZAP GNA15 ZNF34 COX19
PTPN20 PCDHA2 H3-7 OIT3 GCNT3 ZNF750 SLC23A1 SPATA31F3 GPR61 ACSL5 DGCR6 ZNF280C HDAC5 IL17B KLHL33 RAG2 PROP1 MS4A5 RIN2 GAS1 LRRD1 APOF RGCC KCNK3 RSPH10B2
IGFBP7 PPP1R3G BFSP2 LHX4 SOHLH2 KRT222 USP42 GCGR TEX52 WDR64 CCDC13 CHST5 RGS9BP DSG4 MAGED4B GGTA1 MMP3 ZNF366 MAPK15 CAPN3 RGPD4 IGF2 C6orf62 GABRR1 CSNK2A2IP
FUT5 OLFM4 FGF17 NPIPA8 RARB PNMA5 COQ9 FRMPD2 VSX2 GPR26 RGR RAPSN AMH ASCL1 NEUROG3 TTC3 WDR86 PTGER3 CIROZ C1orf232 TECTA TMPRSS11D DCAF4L1 C1orf146 CHRNA1
ZNF556 EXOG SSTR1 SLITRK1 PABPC1L2A STOX2 TRIM29 TTC23 C1orf162 SPDYC NKX6-3 KMO SYT15 INHBB TGM6 CCDC42 EDRF1 ACSM1 CCNL2 GLCE ANKRD13C RAP2A SHBG CELF6 CNOT6L
SPATA22 IRAG2 APOH C10orf105 SH2D1B EIF4E1B LYPD5 VTN TRPM8 PCDHB14 AP1M2 ANKRD30B HMGB4 FGL2 PHF7 PIWIL3 TSPAN8 GREB1 AGAP2 CNGB1 OR5B2 WDFY4 RASGRP1 TLR7 MIOX
NR1I3 GLIPR1L1 PPM1L APOBEC3H LCN2 GJA9 H2BK1 SPATS2L KHDC1L LAMTOR4 PHF21B CD8B KCNN4 OR2J3 GPR179 MSX1 PCSK5 PRR29 HAND1 TRPM5 PLXND1 GNGT2 CYLD SPATA31G1 SLC17A6
EIF6 MYLK3 ANKRD31 OR52P1 AXDND1 PITRM1 EBF2 HRH1 COL15A1 CACNG3 WDR87 FOXL1 PTPRU SULT6B1 GFI1 GJD2 KRT80 DEFA5 TEX19 RTN4RL1 SPMIP2 HAPLN3 KCNA6 ADIRF ZNF700
PARP3 CLDN5 TEAD2 TRIM74 SAA4 BCAS1 TBATA CARD16 SERPIND1 TAF9B SH3GL1 TWNK PRSS38 STEAP1B OR9H1 CDKL2 DSEL CA5A CTF1 BCL2L10 E2F5 MS4A12 KCTD4 PRPH NFX1
CNTN3 TAS2R1 STRIT1 PA2G4 CPNE6 P2RX6 RPL4 SH2D4B PEX12

Silenced gene: PHACTR4
